Organism: Homo sapiens
Source: Enrichr library RummaGEO DrugPerturbations 2025
Set type: genes differentially expressed after treatment with a drug or compound
Resource: https://rummageo.com/

Up-regulated or higher (1151):
SIRAL2, CPZ, CASTOR2, POU3F3, SLC52A1, PTK6, HSPA2, GALE, IRX4, ITPK1, RGS2, TRIP4, SERPINA3, MAGEA8, KRT85, HSD17B11, ATOH8, SLIT3, CSTB, TNIK, MAB21L2, TSHZ2, HBEGF, DCAF8L1, PRAMEF1,
BOLA2B, GPNMB, CTCFL, OXCT1, ISG20, RET, SYTL5, GATA2, CKB, NES, DHRS2, MAB21L3, CATSPERQ, VSIR, SERPINF2, ALPG, FAM174B, PI15, HIRIP3, ARHGAP23, KIF20A, HNRNPDL, SLC19A2, SLC38A1, MFNG,
TPD52, PTH2R, RASA3, GGH, SYCP3, ADCY5, TXNRD1, FSTL4, CCL26, MDK, CDC14A, LY6D, FAM9C, NKAPL, RHOXF2B, VIL1, TINAGL1, ACE, H2AC19, CDYL2, DMXL2, NFKBIA, BZW1, TTC22, TUBB2B,
CPT1C, PRTFDC1, PLCD3, RHOXF2, COX6C, EGFLAM, CDKN2D, FAM9B, SPAM1, ASB9, VCX2, FBXO2, HSH2D, IQGAP3, SLC9A4, TAF11L12, S100P, WDFY4, GAGE1, TBX1, LRIF1, MAGEA9, PPL, ABHD17C, ARMCX2,
USP26, PSG9, DNM3, SPATS2L, TEX11, SPINK1, NDRG4, NCCRP1, SERPINF1, VMP1, HCAR2, NANS, KRT81, SYNE2, HOXC13, TUBA3D, CDK11A, SH3TC1, PLS3, NRK, PLK2, RNF152, WDR17, EFHD1, PEG10,
CLIP4, CEACAM7, TMEM139, CTAG1A, RNF113B, TAF15, FREM2, FOLR2, SYT10, DAPK2, EOGT, A4GALT, FAM241A, SERPINA5, ADGRV1, MXRA7, CRACR2A, SLC6A8, KCNJ12, TM4SF18, CLDN6, VAMP5, PSG4, GNA14, E2F8,
SLC1A3, INSYN2A, DGKA, H2AB2, CRYM, MAGEA12, PAGE2B, S100A9, GPX1, VAT1L, PDZK1IP1, PLK4, KIF3C, SLC9A1, SLC16A3, KNL1, SLC17A9, ID3, SMG1, FUT9, LYNX1, GAGE12E, RPS6KB1, TUBA3C, TRAK1,
ABCB6, KDR, CCN5, FIRRM, PROM2, TRPM2, MAP1B, GSTA1, THEMIS2, ZNF671, TRIM16, PEDS1-UBE2V1, GASK1A, EPPK1, EFNB2, SEC61A2, ARHGEF16, FAM111B, KBTBD8, HS6ST1, MSLN, SYCE1, NKX3-1, XK, MMACHC,
SH3BP5, KDELR3, FLG, MTOR, PRAMEF8, GALNTL6, LOXL4, JARID2, FOXA3, TPM4, CAPN13, OR2T12, HEPHL1, CCNB1, BRWD1, ARHGAP22, LOXL1, SSTR5, CACNA1H, TMBIM1, RAB27B, HHLA1, GAGE12C, NDRG1, H3Y1,
BICD1, EXOC3L4, LY6K, YY2, FXYD5, GOLM1, DNAH11, SCN2A, ITPRIP, CARD10, ZNF300, GALM, PARP10, MAGEA4, RTBDN, UHRF1, UPK1B, PKD1L2, ERMP1, PNMA5, TDRD9, GAGE12D, SLC29A1, ST6GALNAC4, ERVH48-1,
SPAG5, NHERF2, EIF5B, L1CAM, ZNF814, DLG5, FOSL2, MDN1, LHFPL2, HPDL, PRAMEF14, GAGE2E, CA12, SLC29A3, ARID3A, TAS2R46, DUSP16, NALF1, MARVELD3, ISYNA1, MSMB, IFI27, CNGB3, ESPL1, SLC5A5,
APOE, KLC3, PLCE1, MKI67, AP4E1, INAVA, H4C15, CDHR5, TH, COL4A2, NMNAT3, FAM3B, TRPM5, MGME1, MYL9, PLTP, H2BW1, PSTPIP2, APOD, TBC1D3K, TOP2A, GTSF1, TCIRG1, P2RY2, PDE4A,
SLC44A4, ANXA9, RNF223, EZR, GAGE2A, ZNF888, GCNT4, LUZP2, BIVM-ERCC5, MFAP3L, CHD1, SLC40A1, SPARC, VPS35L, PLAAT3, SPOCK2, PNLDC1, ST3GAL4, VCX3B, ZDHHC7, GRIN2D, GPER1, EPAS1, DTX4, ADIRF,
LTBP1, ESYT3, MZB1, PZP, ST6GALNAC1, SPANXB1, DST, ST3GAL5, ELF4, SPEG, CT45A8, SAGE1, ID1, AHRR, SOHLH1, DGKD, NLGN4X, TMC6, SRARP, KIF4A, MCM7, KHDC1L, C9orf40, EHD2, PFKFB2,
DHX58, ZNF816-ZNF321P, RASSF2, GAGE13, SKIL, SLC4A11, KLHL1, KRT80, HLA-DRB1, B3GNT3, MYH9, ACP5, SLFN11, DNAJA4, VILL, PLPP7, MGLL, EID3, NPIPB5, ZNF98, CASZ1, B4GALT1, SALL4, CIB2, LAMA4,
KIF5C, ZNF649, ZNF727, CTSH, MXRA5, AREG, P3H3, GAN, FANCA, BASP1, ART5, GGCX, ZNF229, ADGRD1, SAMD12, AOX1, ZNF274, MAGEA9B, DOP1B, PCSK9, KCNK6, NIPAL2, GJB7, FRMD4B, CCNB3,
SBK2, UNC13B, MAST4, PRR15, ZNF532, GABBR2, GLRA3, RASSF3, ZNF614, CEP55, TRH, C12orf56, PCP4L1, SMC1A, RRBP1, PAGE5, BDKRB2, ANGPTL2, PGC, INHBB, COL14A1, GTPBP4, NSD1, RESF1, SPATA31C2,
CT83, CIB3, P2RX7, GFUS, NPW, TUBB2A, GSTP1, PSPC1, HS6ST2, RCC1, CDC25B, RELB, BCAS1, SPAG1, SERHL2, RASEF, DCAF4L2, UPK3A, ZNF329, MYBL2, SLC16A5, FCGBP, CRAT, ITPKA, TCEAL8,
TIMP2, ZNF724, MROH2A, SAP25, ZBTB37, VIPR2, KMT2A, MAEL, OR5AS1, SLITRK6, ORC6, RHOU, NR5A2, GGT6, SLC25A16, ACTL8, SDC1, RRM2, DICER1, PLEC, SYNGR3, PGPEP1, IQGAP2, RAB26, RAB3B,
HJURP, EEIG1, ID2, H1-0, CPLANE1, CCDC88C, IGFBP3, HERC1, USP2, CPE, POU5F1, QPRT, CHGA, DCAF8L2, A2M, SULT1B1, SPATA18, POF1B, YOD1, GPRIN3, IKBKE, S100A4, RTP4, LASP1, ACSBG1,
DCAF4L1, AKAP5, DUSP10, HPN, UBL4A, GHDC, MBNL3, DMRTB1, FGFR3, MAGEA6, CTHRC1, TBC1D8, ATP9B, UNC13D, CSRNP3, PAPLN, DDB2, SIPA1, TBX6, NQO1, IRAK2, TAF11L11, APBB1, DYNLT3, SDC2,
MAG, SLK, CORO1A, BDKRB1, SHOC1, SMC4, SCCPDH, SNUPN, P2RX4, TUBB3, FES, DNMT1, HMGA1, GSTM5, HORMAD1, PRSS41, PODXL, VWA7, H1-1, CDCA5, OTULINL, ZNF471, DAZL, LCOR, LGALS3,
CEACAM6, DAPK1, KRT4, KRT86, MRAS, FOXM1, FKBP10, CT45A10, ARHGAP42, ALPP, DARS2, MCM8, ZNF778, BANK1, CCDC68, STAG3, CP, NEFH, TIPE3, STON1-GTF2A1L, PTGDS, SPTBN1, ARFGEF3, NRP2, GOLGA6C,
SLC16A4, KPNA2, ZNF717, CTAG1B, KISS1R, ANKDD1B, NASP, RAC2, PLIN2, GALNT18, PARM1, TNFSF15, MYO18A, PTPRE, EML5, SV2A, MST1R, C3, DYNC1H1, BIN1, KIAA0513, TGM2, LRRN1, CENPF, PTCH2,
OLFML2A, NAA11, NFASC, STOM, SPDYE21, FSD1, NRP1, SERPINE2, NPIPB3, S100A6, MACC1, CCDC169-SOHLH2, REC8, PADI3, KRT20, ZBTB18, HECW2, RANGRF, ADGRA2, ARMCX4, AMBP, ID4, PLA2G2A, MCHR2, ASS1,
LIMA1, PLPP1, KRT17, NPIPB4, MAGEA2B, WWP1, NEDD4, KIF11, CYP27A1, CABLES1, BCAR3, MICOS10-NBL1, DNALI1, ADORA1, PLEK2, SPATA13, RND2, TRIM22, PLAG1, TSPAN15, C16orf54, PGCKA1, RGPD1, DIP2B, MAGEA3,
ADGRL3, IARS2, ERVW-1, KCNN4, TIRAP, NRIP1, SCGB3A2, SLC7A5, NT5C2, CNRIP1, CT45A1, ARID5B, MRC2, JAG1, CCNP, MAGEB6, TFDP3, PPFIA3, GCNA, MMRN2, TEX13C, HDGFL1, PRSS23, MYLK3, CALY,
NPTX2, ANKRD50, ASCL1, MAP6D1, RDX, CCDC187, TAGLN, SSX2, SACK1F, TRIM43B, CCNF, ANKRD34B, HSPB8, TENM4, RGS16, SCNN1B, SYTL2, CDK11B, VCAN, SHCBP1, TNFRSF10C, ZMYND8, PPRC1, SACK1A, BEX4,
GSDMD, TMEM25, AHNAK, MUSK, CLIP1, PPM1D, MAGEA11, PCDH17, VCX, RTKN, NR2F6, ALPK3, HSPG2, GSTM1, TUBA3E, FCGRT, TRIM29, H2BC14, FSIP2, CCDC28B, RGPD8, RNF213, CHURC1-FNTB, CAPN11, STS,
DSCC1, RHOV, GPX2, MALL, RFTN1, ZMIZ1, DSC3, PKN3, COMMD3-BMI1, ZNF726, MYBPH, PYGL, POTEE, ARPIN-AP3S2, CCDC144A, SELENOM, PSMB8, CYSRT1, RPRM, ASPNAT, FSBP, PTPRH, TGFBI, CALML5, SMARCA1,
CILP2, CIDEB, VCX3A, SPINK5, SORL1, DOCK11, BRINP2, TOX3, NOL4L, IYD, FOXP1, EXO1, GEN1, ATP6V0A4, CDH8, HCLS1, ZNF135, TENT4B, XAGE1A, TP63, FASN, AKR7A3, RUMY3, STAT6, SSX5,
GJB3, ZNF711, RNF128, ORAI2, MAGEA1, SIGLEC15, TNFRSF10D, SNCG, SHROOM3, MAGEC2, EIF3A, KCNG3, SSX2B, TRIM2, ARL11, EMILIN2, PLAU, FLVCR2, GPAT2, ZKSCAN7, F5, PTGR1, SIDT2, PLCXD1, PITX1,
SULT1A1, H1-6, OR4F17, KL, ALDH3B1, PLA2G2F, ADAMTS7, GPX3, NCEH1, CEP295NL, ASPM, RCN3, ECT2, ZNF732, DNAH3, MUC2, STAT4, SEMA3B, HOXC10, FZD5, STON1, RNASE10, PALMD, BAG1, FOXJ1,
SP6, ZNF525, H1-10, ZNF615, LUC7L3, SEMA5A, CYP19A1, NABP1, SIGMAR1, SSX4, GDF15, PRAMEF12, TCEAL9, ANK3, SDR16C5, ABCA1, TTC9, SCNN1A, TKTL1, ANPEP, LGALS4, MAGEB2, FANCD2, RPS27L, NOTUM,
COL9A2, GPSM3, PRKDC, INA, NLRP2, SPDYC, COBLL1, RPL10L, CRISPLD2, SNRPN, ZNF655, ZIK1, SUSD3, TBC1D8B, DCAF12L2, GPR157, PLXNA2, ECHDC2, FAT1, PAH, CAPN12, GAGE12J, NKAIN3, SH3PXD2A, BAK1,
ZNF701, COL9A3, LRRC8A, ZIM3, CAB39, TMEM45A, STEAP4, KAZN, PGF, SLC6A14, HOOK2, ARPC1B, AQP3, IGFL4, ENTHD1, AHR, OPHN1, ZNF587, TNFAIP2, CT45A7, MUC5B, ENTPD8, DDX4, BTBD19, DBNDD1,
PPM1G, HSPA4, RENBP, AQP5, FAM156B, IGBP1C, PRSS12, EFHC2, SLC34A2, GJA4, FMR1NB, GAGE12F, CIMIP5, CDYL, CHD6, H2AB1, NOTCH1, DND1, MAP4K2, GBGT1, NETO2, OR14J1, AMER2, DHRS3, RND1,
HCAR1, DNASE1L2, TDRD6, FAM168B, TREH, FAM50A, NPR1, SUSD1, USP35, IGFBP6, NUP50, HERC2, VSIG2, TP53INP1, FAHD2B, APOL4, SMC1B, DES, HCAR3, TFCP2, MKRN3, AP1S3, PDZD9, CTAG2, KAZALD1,
SRSF5, MYO1B, NRBP1, NR5A1, MUC5AC, NPIPB13, CCDC152, ERN2, RARRES1, MEI1, FSTL1, PLEKHG4, PLAT, PDE5A, TSPYL6, MYRF, ALDH1A3, SLC12A3, SECTM1, UCHL1, HHEX, SRC, WDR81, TSPAN1, OSR1,
CD22, PCDHGA6, TIPE1, SKA2, PCDHGA10, FXYD4, TRIM71, ADGRF4, TNFSF10, CEACAM16, TFF1, KRT7, HUWE1, TENM1, WDR72, CYBB, INSR, BNIP5, ARRB1, MED13L, CT47A1, ALDH1A2, SLFN13, HR, MAGEB16,
PHF19, LOC102724023, RORC, CEACAM5, GLDC, RASGRF1, AXIN2, TRIM43, TTLL7, BLOC1S6, ZKSCAN1, MAGI2, ACKR2, NOCT, ZNF853, NADK, ZFYVE21, FST, SOX9, ADORA2B, H3-4, CDH19, SLC52A3, GRAMD2A, SMPD3,
FADS2, THRAP3, ADAM8, ANGPTL4, SSX1, CLSPN, NETO1, S1PR3, CT45A5, ZNF415, HSD17B13, CGN, TSPOAP1, PLXND1, MIMS2, DUS4L-BCAP29, PNMA6E, P2RY6, IER3, FKBP1B, CARD14, IER5, SSX3, DRAM1, HOXC12,
NEB, JPT1, INPP5D, IL32, CYP27B1, PSD3, SSX4B, RAB34, EOMES, SPNS2, ACSS1, SHROOM1, PAGE2, PLA2G10, NPIPB6, CLTC, TINCR, MAGEC1, TLE2, MORC4, THEM4, MUCL1, RPP25, MTUS1, PDCL3,
PASD1, PIWIL3, UBR4, DMD, LDB2, PRAME, SPANXA2, OR8D1, DDX53, TEX13D, PRRG2, TDRD12, PCDHGB4, LINGO1, MYORG, KLC1, CADPS, DRD1, KLF5, GABRP, TRIM47, SLIT2, SLC12A2, PAQR7, TAF11L14,
LARGE2, PLBD1, GAGE12H, HMMR, FBLN2, CPM, MROH6, CCNI2, MYPN, RHOF, SPDYE2, MAGEB1, NLRX1, TSKU, TRIM31, EPHX3, CCDC8, MYH14, FGD6, HNRNPA2B1, LXN, NCOA3, PDK4, PRC1, PDPR,
GSE1, COL2A1, AEN, TBX3, CA5B, HES2, PLAAT2, TBKBP1, SLC8A1, KRTAP4-1, PIWIL2, RHOBTB3, DNMT3B, DPEP1, MAPK13, GAS7, GATM, MAGEA2, RCOR2, DLGAP5, ZNF441, CSTA, RIPK3, SPHK1, FBXL18,
CLEC2L

Down-regulated or lower (1327):
ABCC5, ABCC8, ABHD2, ACAD10, ACAD11, ACSF2, ACSS3, ACTG1, ADAM2, ADAM23, ADAMTS19, ADAMTS9, ADAP1, ADCY1, ADCY6, ADD3, ADGRA3, ADGRG6, ADIPOR2, ADISSP, ADPRHL1, AFAP1L2, AFDN, AGAP1, AGBL1,
AGPAT2, AGR2, AGR3, AIF1L, AIG1, AJUBA, AK4, AK8, AKR1C2, AKR1C3, ALCAM, ALDOC, ALKBH7, AMFR, AMH, AMIGO2, AMOT, AMOTL1, AMOTL2, AMPH, ANKRD42, ANKS6, ANO9, ANXA2, ANXA6,
AP1S1, APAF1, APBA2, APBB2, APEX1, APH1A, ARB2A, AREG, ARF5, ARFGEF1, ARHGAP18, ARHGAP36, ARHGAP39, ARHGAP5, ARHGEF10, ARHGEF10L, ARHGEF19, ARHGEF25, ARL4A, ARMC9, ARMCX6, ARRDC3, ARSD, ARSG, ASMTL,
ASNS, ASTL, ASTN2, ATF4, ATG10, ATG7, ATIC, ATP11B, ATP1B1, ATP5F1B, ATP5MC2, ATP6V0E2, ATP6V1F, ATP6V1H, ATP7B, ATP8A2, ATXN1, B3GALNT1, B4GALNT4, BACE1, BAD, BAG3, BAHCC1, BBLN, BBOF1,
BCAM, BCAS3, BDH2, BEND7, BEX3, BFSP2, BHLHE40, BKGD, BLMH, BMERB1, BMPR1B, BNIP3, BOD1, BRF1, BRK1, BSCL2, BTBD9, BTG1, BTN3A3, C10orf95, C12orf57, C14orf132, C19orf25, C2orf72, C2orf81,
C8orf33, C8orf44-SGK3, CA2, CA8, CACFD1, CACNG4, CADM1, CALCOCO2, CALCR, CALR, CAMK1D, CAMK2B, CAPN10, CAV1, CAV2, CBX6, CCDC102A, CCDC183, CCDC57, CCDC74A, CCDC74B, CCDC85A, CCNB1IP1, CCNG1, CCNI,
CCNY, CD276, CD44, CD59, CD9, CD99, CD99L2, CDC50A, CDH15, CDH18, CDIPT, CDK4, CDKAL1, CDKN1B, CDON, CDV3, CEP104, CEP15, CEP170, CEP85L, CERS1, CFAP36, CFAP410, CFH, CHCHD6,
CHID1, CHLSN, CHMP6, CHPF, CHPF2, CHST3, CHST8, CIPC, CISH, CITED2, CLU, CMC4, CNKSR3, COBL, COL12A1, COL18A1, COL21A1, COL23A1, COL5A1, COLEC12, COMMD1, COMMD10, COMMD5, CORO7-PAM16, COX5B,
COX7A2, COX7C, COX8A, CPNE3, CPT1B, CREB3L4, CREG1, CRIM1, CRIP2, CRTAC1, CRTAP, CRY2, CRYBG3, CRYL1, CSKMT, CSRNP2, CST3, CSTPP1, CTNNA3, CTNND2, CTSO, CUEDC2, CUTA, CUX1, CXCL12,
CYB5A, CYP1B1, CYP26B1, CYP4F11, CYRIA, CYTH3, DAB2, DAXX, DBN1, DCAF12, DCAF16, DCBLD2, DCDC2, DCPH1, DCTD, DCTN3, DDAH1, DDIT3, DDIT4, DDOST, DDX10, DEAF1, DEDD2, DEGS2, DELE1,
DENND3, DEPTOR, DESI2, DGCR2, DGCR6L, DHCR24, DHCR7, DHRS1, DHX34, DIP2C, DIPK1B, DIPK2A, DIRAS2, DISC1, DISP3, DKK2, DLC1, DMKN, DMTN, DNAAF3, DNAAF5, DNAAF9, DNAJC22, DNAJC4, DNAL4,
DOK7, DPM3, DPP7, DPYD, DPYSL2, DPYSL4, DRC8, DRG2, DSG2, DSTN, DTD1, DTNB, DYNLRB1, DYRK1B, DYTN, EBF4, EDA, EEF1A1, EEF1B2, EEF1G, EEF2, EFCC1, EFEMP1, EFNA3, EFNB3,
EGR1, EID1, EIF1, EIF2A, EIF2D, EIF2S3, EIF3C, EIF3E, EIF3F, EIF3H, EIF3L, EIF4B, EIPR1, ELAPOR1, ELFN1, ELK4, ELOF1, ELOVL2, ELOVL7, ELP2, EMID1, ENDOV, ENO1, EPHA10, EPHA6,
EPHA7, EPHB2, ERGIC1, ERGIC3, ERH, ERI3, ERMAP, ESPN, ESR1, ETNK1, EVA1B, EVL, EXD3, EXOC4, EXOSC4, EYA2, F8, FAAP100, FAM107B, FAM110B, FAM117A, FAM117B, FAM149A, FAM161B, FAM174A,
FAM184B, FAM20C, FAM217B, FAM234B, FAM3A, FAM53A, FAM89B, FANK1, FASTK, FAU, FBP1, FBRSL1, FBXL15, FBXL16, FBXL19, FBXO31, FGF12, FGF23, FHIP1A, FILIP1L, FIS1, FKBP1A, FKBP4, FLNA, FLOT2,
FLYWCH1, FLYWCH2, FMC1-LUC7L2, FNDC10, FOS, FOXD4L6, FOXN3, FRAS1, FTH1, FTSJ3, FUNDC2, FURIN, FXYD6-FXYD2, FZD1, FZD2, FZD6, FZD8, G6PC3, GAA, GABARAP, GABRD, GALC, GALK1, GALNT2, GALNT3,
GALNT6, GAPDH, GATA3, GBE1, GCA, GCAT, GDNF, GFRA1, GLB1L2, GLCE, GLRA1, GLUL, GLYAT, GM2A, GMDS, GNAI2, GNAQ, GNAS, GNG4, GNG7, GNPDA1, GOLGA8B, GOLGA8N, GOLGA8Q, GOLGA8T,
GOLPH3L, GPAA1, GPC6, GPHN, GPHRA, GPR155, GPR158, GPR161, GPR39, GPRIN1, GPSM1, GPT, GPX8, GRB10, GRHL1, GRK3, GRM4, GRN, GSTK1, GSTT1, GSTZ1, GTF2IRD2B, GUCY1A1, GUK1, GYS1,
H2AC19, H3-3B, H3C13, H3C7, H4C15, H6PD, HCFC1R1, HCK, HCN2, HDAC4, HEBP1, HEG1, HERC3, HEXD, HEY2, HGH1, HHAT, HIGD2A, HIVEP3, HLA-DQB2, HLA-E, HMCN1, HMG20B, HMGN2, HNRNPA1,
HPCAL1, HRNR, HSCB, HSD17B12, HSD3B7, HSF1, HSF4, HSPA12A, HSPA13, HSPA1A, HSPA1B, HSPA5, HSPA8, HSPB1, HTR7, HTRA1, IDH2, IDS, IDUA, IFI35, IFI6, IFIT1, IFITM1, IFITM2, IFITM3,
IFT52, IGBP1, IGDCC3, IGFBP4, IGFBP5, IGSF1, IGSF3, IGSF9, IL17RC, IL1R1, IL23A, INO80B, IQCE, IRX2, IRX5, ISOC1, ISOC2, ITM2B, ITPKB, ITPR1, ITPRID2, ITPRIPL2, JAK2, JDP2, JMJD7,
JMJD7-PLA2G4B, JOSD2, JPH3, KATNB1, KCNJ13, KCNK2, KCNK5, KCNN2, KCNQ2, KCTD11, KCTD15, KCTD3, KDM7A, KHDC4, KIAA1191, KIF13A, KIF26A, KIFC3, KITLG, KLF12, KLF13, KLHDC3, KLHL13, KLHL7, KLK11,
KREMEN1, KRT18, KRT19, KRT8, LAMB1, LAMP2, LAMTOR1, LANCL1, LANCL2, LARGE1, LARP6, LDAF1, LDB2, LDLRAD4, LDOC1, LETMD1, LGALS12, LHX2, LIME1, LIN7A, LMAN2L, LMBR1, LMBR1L, LMF1, LMO2,
LMO3, LMO7, LOC112694756, LONRF1, LPCAT1, LPIN3, LRATD1, LRIG1, LRP3, LRRC17, LRRC20, LRRC24, LRRC27, LRRC37A3, LRRFIP2, LTA4H, LYRM4, LYRM9, MACROD1, MACROD2, MAD1L1, MAD2L2, MAF1, MAFB, MAGED2,
MALRD1, MALT1, MAML2, MAML3, MAN1A1, MAN1B1, MAN2A2, MAN2B2, MANBA, MANEAL, MAP2K5, MAP3K11, MAP3K3, MAP3K6, MAPKAP1, MAPKBP1, MAPT, MARCKSL1, MARS1, MATK, MAX, MAZ, MB, MBOAT7, MCEE,
MCOLN2, MECOM, MED16, MED22, MED27, MEF2A, MEF2B, MEGF9, MEIS1, METRNL, MGAT4B, MGAT5, MGMT, MGP, MGST2, MGST3, MINPP1, MITF, MKX, MLH3, MLLT3, MMAB, MOCOS, MOSPD3, MROH1,
MROH8, MRPL10, MRPL13, MRPL30, MSMP, MSRA, MT2A, MTCL2, MTHFD1L, MTHFSD, MTLN, MTMR4, MVB12B, MVK, MXD4, MYB, MYD88, MYL5, MYO15B, MYO1D, MYRIP, MZT2B, N4BP2L1, NAB2, NABP2,
NACA, NAP1L1, NBDY, NBEA, NCKAP5L, NCOA1, NDFIP1, NDRG2, NDST1, NDUFA7, NDUFB11, NECAB1, NEIL2, NEK7, NENF, NFIX, NFYA, NHERF4, NHP2, NHS, NIN, NIPAL3, NKAIN1, NKD2, NMD3,
NME1-NME2, NME3, NME5, NMNAT1, NOA1, NOL3, NONO, NOP53, NPC2, NPDC1, NPEPL1, NPHP3, NPIPA2, NPIPA9, NPM1, NPNT, NPTXR, NPY1R, NR1H2, NR2F2, NR3C1, NR4A3, NRCAM, NRG3, NRSN2,
NSMCE4A, NT5M, NTN1, NTNG2, NUBPL, NUCB2, NUCKS1, NUTM2B, NXN, OAT, OBSL1, OGFOD3, OGFRL1, OLA1, OLFM1, OLFM2, ORAI3, OSBPL1A, OST4, OTUD6B, OXA1L, P3H1, PABPC1, PABPC4L, PAG1,
PAIP2B, PALLD, PAPSS1, PAPSS2, PARD3B, PARP4, PARVA, PAX9, PCBD1, PCBP2, PCBP3, PCDH10, PCDH9, PCDHA11, PCGF5, PCK2, PCNX2, PCOLCE, PCSK1N, PDE4DIP, PDE9A, PDLIM5, PDLIM7, PDPK1, PDZD4,
PEMT, PEX11B, PFKFB4, PFKL, PFKP, PGAP3, PGK1, PGM5, PGR, PHB2, PHF21B, PHGDH, PHLDA1, PHPT1, PHTF2, PI4K2A, PIK3R1, PIK3R2, PIK3R3, PINK1, PIP4K2A, PITPNC1, PITPNM3, PJA2, PKD1,
PKIG, PKP2, PKP4, PLA2G6, PLAC1, PLBD2, PLCB1, PLD3, PLEKHA6, PLEKHB1, PLGRKT, PLOD2, PLPPR2, PLSCR3, PLXDC2, PMAIP1, PMF1-BGLAP, PNKD, PNMA2, PNRC1, PNRC2, POLK, POLR1D, PPARA, PPDPF,
PPIA, PPIP5K2, PPM1H, PPM1J, PPM1L, PPME1, PPP1R26, PPP1R3C, PPP2R2C, PPP2R3A, PPP2R3B, PPP2R5C, PRCP, PRDM16, PRDM6, PRDX5, PREX1, PRG2, PRKAR1B, PRKCSH, PRKD3, PRKN, PRLR, PRPS1L1, PRSS16,
PRX, PRXL2C, PSD4, PSME1, PTDSS1, PTGER3, PTGER4, PTGFRN, PTK7, PTMS, PTP4A3, PTPN13, PTPRN2, PTPRT, PTRHD1, PURA, PWWP3B, PXDN, PXMP2, PYROXD2, QKI, QSOX1, RAB11A, RAB30, RAB31,
RAB6C, RAB9B, RABAC1, RABEP2, RACK1, RALGDS, RAMP3, RAPGEFL1, RASA4, RASA4B, RASSF8, RAVER2, RB1, RBAK-RBAKDN, RBM24, RBM3, RBM39, RCN1, RDH5, REEP1, REPIN1, REPS2, RFX5, RGPD2, RGS19,
RHOB, RHOQ, RHPN1, RIN2, RIPK4, RLN1, RLN2, RNASEK, RNASET2, RNF103-CHMP3, RNF130, RNF144A, RNF150, RNF180, RNF24, RNF32, RNF41, RNF43, RPL10A, RPL11, RPL12, RPL13A, RPL14, RPL15, RPL17-C18orf32,
RPL18, RPL18A, RPL19, RPL21, RPL22, RPL23, RPL23A, RPL26, RPL27, RPL27A, RPL28, RPL29, RPL3, RPL30, RPL31, RPL32, RPL34, RPL35, RPL35A, RPL36A, RPL37, RPL37A, RPL38, RPL39, RPL4,
RPL5, RPL6, RPL7, RPL7A, RPL8, RPL9, RPLP0, RPLP1, RPLP2, RPRD1A, RPS10, RPS11, RPS12, RPS13, RPS14, RPS15, RPS15A, RPS16, RPS18, RPS19, RPS2, RPS20, RPS21, RPS23, RPS25,
RPS27, RPS27A, RPS28, RPS29, RPS3, RPS3A, RPS4X, RPS5, RPS6, RPS7, RPS8, RPS9, RPSA, RPTOR, RRAGD, RSL24D1, RSU1, RTL5, RTL8B, RTL8C, RTN3, RTN4R, RUNDC3B, RUSF1, RXRA,
S100A11, S100A9, SACK1B, SAMD10, SAMTOR, SBK1, SCAND1, SCNN1D, SCUBE2, SDC4, SDK1, SEC11A, SECISBP2L, SELENBP1, SELENOI, SELENOP, SEMA3A, SEMA3D, SEMA3F, SEMA4A, SEPHS1, SEPTIN3, SESN3, SEZ6L2, SFXN2,
SGK1, SGK3, SGMS1, SGMS2, SGSM2, SH3BGRL, SH3BP5L, SH3GLB2, SH3YL1, SHANK2, SHARPIN, SHBG, SHC2, SHH, SHISA2, SHMT2, SIL1, SIMC1, SIX5, SKI, SKOR1, SLC12A7, SLC16A14, SLC22A23, SLC24A3,
SLC25A1, SLC25A21, SLC25A4, SLC25A42, SLC25A5, SLC25A6, SLC26A2, SLC27A6, SLC29A2, SLC2A12, SLC2A4RG, SLC2A8, SLC30A1, SLC35B2, SLC35C1, SLC39A10, SLC39A11, SLC39A6, SLC41A3, SLC47A1, SLC4A10, SLC4A3, SLC4A4, SLC66A2, SLC67A1,
SLC7A11, SMAGP, SMARCAL1, SMARCE1, SMIM14, SMN1, SMOC2, SMUG1, SMYD3, SND1, SNRPB, SNX10, SNX12, SNX17, SNX24, SOCS2, SORCS1, SPAG7, SPATA20, SPATA7, SPDEF, SPMAP2, SPOP, SPOPL, SPPL2B,
SPTSSB, SQOR, SRGAP2, SRI, SRP14, SSR2, ST13, ST6GALNAC5, ST6GALNAC6, ST8SIA6, STARD13, STAU2, STC1, STC2, STK32C, STK4, STMN3, STOX2, STYXL1, SUFU, SULF2, SUMF1, SUSD4, SYDE1, SYK,
SYNC, SYNE4, SYNGR2, SYPL1, SYTL4, TACC1, TAFA5, TAGLN2, TAPBPL, TBC1D16, TBC1D22A, TBC1D24, TBC1D5, TBC1D9B, TBCA, TBL1X, TCAF1, TCAF2, TCEA2, TCEAL1, TCEAL4, TCFL5, TCTN1, TENM3, TET1,
TET2, TEX2, TFAP2A, TFE3, TFF3, TFRC, TGFB2, TGIF1, THBS1, THEM6, THOC3, THRA, THSD4, TIA1, TIMM17B, TIMP3, TKFC, TLCD3A, TLCD5, TLE3, TLE4, TM7SF2, TMBIM4, TMBIM6, TMC4,
TMED10, TMED3, TMED8, TMEM102, TMEM115, TMEM121, TMEM123, TMEM134, TMEM147, TMEM14B, TMEM164, TMEM18, TMEM185A, TMEM198, TMEM205, TMEM213, TMEM217, TMEM219, TMEM231, TMEM238, TMEM242, TMEM258, TMEM263, TMEM44, TMEM50B,
TMEM64, TMEM9, TMPRSS13, TMPRSS4, TMSB10, TMTC4, TNFRSF11B, TNK1, TNKS2, TNNT1, TOM1L1, TOMM20, TOMM22, TOMM6, TOMM7, TP53, TP53I13, TP73, TPM1, TPT1, TPTEP2-CSNK1E, TRAPPC1, TRAPPC6A, TRAPPC9, TRERF1,
TRIM45, TRPT1, TSC22D1, TSC22D4, TSEN34, TSHZ1, TSPAN13, TSPAN3, TSPAN31, TSPYL1, TSPYL2, TTBK2, TTC23, TTC33, TTC7B, TTLL1, TUBA1A, TUBB6, TVP23C-CDRT4, TXNIP, UACA, UBA5, UBA52, UBE2E2, UBP1,
UBXN1, UCP2, UGT2B15, UGT2B17, ULBP1, ULK2, ULK3, UNC119, UPK3BL2, UQCRH, URI1, URM1, USP20, USP22, UST, UTRN, UXT, VAMP3, VEGFB, VIM, VKORC1, VLDLR, VMA22, VPS51, WASF3,
WBP1, WDR13, WDR83OS, WRAP73, WWC2, WWOX, XBP1, XPR1, YARS1, YPEL1, YPEL2, ZBTB10, ZBTB22, ZCCHC14, ZCCHC24, ZDHHC11, ZDHHC22, ZDHHC24, ZER1, ZFP14, ZFP41, ZFP90, ZFYVE28, ZMAT5, ZMYM4,
ZMYND11, ZNF185, ZNF205, ZNF219, ZNF250, ZNF251, ZNF260, ZNF319, ZNF322, ZNF358, ZNF385B, ZNF425, ZNF428, ZNF449, ZNF467, ZNF469, ZNF496, ZNF512B, ZNF618, ZNF627, ZNF696, ZNF704, ZNF74, ZNF862, ZP3,
ZRANB3, ZSWIM4

Gene list: GSE74251 2 V 1 DECITABINE HUMAN
Study: GSE74251
